Organism: Homo sapiens
Source: Harmonizome dataset DeepCoverMOA Drug Mechanisms of Action
Set type: drug perturbation
Association: gene-small molecule associations by differential expression of gene following small molecule perturbation
Measurement: protein expression by mass spectrometry

High expression (100):
ALAS1 TRIB3 VGF MYH1 ANKRD12 PPP4R4 ZNF436 HKDC1 HBA1 OGG1 SPATA20 EYS SLC44A2 ASF1B NIBAN1 MYPOP GDF15 PLK4 FAM241B NUDT6 H1-0 HMCN1 FGF19 PCK2 CAPN15
MARK4 ABHD4 SLFN5 ATP2A1 UPP1 SLC25A14 C18orf32 GALNT6 COQ5 MTSS2 COQ3 CYCS ANKRD46 IL13RA1 ZNF628 TSPAN33 ZC3H14 MAGEE1 MIEN1 NIPSNAP3A MTX2 IFIT1 SARS1 RAD51B PCYT1A
IFIH1 SH3YL1 SEPTIN4 HELQ TMEM87B PLIN2 LSM5 BBS10 ACAP3 CCHCR1 ABCC2 ICOSLG MPZL2 PCLO NAAA RETSAT IGFBP6 ATP9A SULT1A1 CD320 PLXNB1 ZNF544 DRC4 GPBP1L1 ATF1
RMND5B ZNF483 ZDHHC2 MYO9A BACE2 SLC31A1 DBNL SLC25A28 LAMP2 ARHGEF4 LRP11 MAPK8IP3 FYRD1 UBLCP1 ZNF581 ARHGEF6 PDE5A FAM120C GHITM COQ6 PXMP4 RINL NTSR1 DENND3 ZFTRAF1

Low expression (100):
PRAME, SBSN, G2E3, AAMDC, TTLL4, HTT, HMGCR, FDFT1, ATMIN, LRRFIP1, PROS1, PPP1R3D, TRIB1, IL6ST, HSPA12B, MSMO1, ARSB, ITFG2, CYB5D2, ZNRF2, ARL4A, SGTB, C1QTNF3, SF1, CHST3,
ISG20, KCNN4, NR4A1, POTEE, ABHD17C, SNCA, ZNF670, THAP11, FCHSD1, SETD9, CLASP1, SMURF1, MT1F, MICB, NFKBIL1, FADS1, ZNF239, YIF1A, PTRHD1, IP6K2, HMGCS1, MBIP, EPB41L5, ZNF697, PRXL2C,
DEGS1, C19orf44, NOTCH3, TIMP2, B3GALT6, PRDM2, FASTKD3, SEC14L1, SUMO1, NPHP3, FAM117A, STK17B, GID8, CDCA4, CKS2, ZFP64, APOBEC3D, LPIN1, FAR1, SLC38A5, RUNX3, KCNK1, GINS3, FUNDC1, ARID3A,
IDI1, OSCP1, TMEM135, FAM53B, TRIM23, BAIAP2, CLEC16A, NR2F6, MICOS10, KLHL15, RNF126, MICA, IRF7, WWC3, PECR, PLEKHM1, SYTL3, SET, RNF139, SLC9A1, ACTBL2, GARRE1, ANGPTL4, FAM110C, GPATCH3

Gene list: 6-Aminochrysene
Link: https://pubchem.ncbi.nlm.nih.gov/compound/17534
